Gene list: 29d chlormezanone
Species: Rattus norvegicus
Database: Enrichr library TG GATES 2020
Set type: genes differentially expressed in rat or human cells and tissues after a compound
Resource: https://toxico.nibiohn.go.jp/english/

Genes (280):
Uqcc5 Rnf125 NAT8F6 Abcg5 Tkt Snx10 Cndp2 Bkgd Ildr2 Hprt1 Raph1 Atxn1l Ptprf Abhd2 Alas2 Map7d1 Son Adgrg2 Epha2 Tgfbr1 Cav2 Rnf6 Lpin2 Dhrs1 Esrrg
Rtn4rl1 Me1 Tk1 Foxo3 Dixdc1 Hmgn3 Hbb-b1 Dipk2a Reep5 Ttpal Bcar3 Ssx2ip LOC102549203 App Gnmt Hbs1l Esf1 Mapk14 ZNF436 Herpud1 Cldn10 Bhlhe40 Ttbk2 Ugt2b1 Itgav
Onecut2 Vnn1 Ikbip Ccnd1 Nectin3 Cyp26a1 Zdhhc2 Nop58 Hdac2 Adora1 Borcs8 Hectd1 LOC102550246 Igf2bp3 Nolc1 Mnd1 Manba Nol3 Ephx1 Zfp639 Rab1b Otud1 Por Hamp Igg-2a
Crym Chd1l Cyp4a1 Cd14 Tle1 Gsr Cd99 Wfdc21 Pprc1 Tmem164 Hibch Rrs1 Rnf138 Asb5 Prkab1 Bptf Nipal2 Socs2 Cdk12 Cbll1 Jchain Ammecr1l Aldh1a7 Anxa7 Ccl5
Gtpbp4 Etv6 Plin3 Caap1 Zfp770 Ddc Mgll Alox15 Tcp11l2 Izumo4 Stac3 Ticam1 Mgst2 Tifa Agxt Id4 Cyp1a2 Bcl2l11 Nup98 Mcm6 Tnfaip3 Zfx Epcam Chordc1 Tmem50b
Hacl1 Gstt1 Pkdcc Slc35a3 Tmem97 Elovl5 Gstt3 Tnfaip2 Cltb Atp5if1 Cdkn2aip Cd276 Slc13a3 Ahctf1 Akr1b15 Aox1 Csrp1 Lrrc47 Asns Ugt2b34l1 Ptprs Casp4 Sult2a6 Ltbp4 Cavin3
Cidea Lox Slc17a2 Ppp1r3b Slc38a3 Dhdds Irx1 Bola3 Gpbp1 Gsta4 Golph3l Sfpq Hebp2 Ggt1 Lpl Kat2b Mpeg1 Riox1 LOC100910558 Osbpl8 Fbxo33 Ank3 Hddc3 Gpx2 Htatip2
Trmt61a Utp6 Tbc1d14 Eif2ak2 Tmem163 Mif Dctn1 Myorg Wapl Plin2 Ephb6 Camsap2 Tbc1d8 Ppp1r2 Gsta3 Xk Abcc3 Tmx4 Gstm4 Nrep Onecut1 Stk17b R3hdm2 Idh2 Adora2b
Usp1 Apoa5 Mrps33 Mfsd2a Kifc2 Sh3bgrl Nktr Chka Tmem79 Sbspon Yeats4 Gstk1 Nr3c1 Mx2 B4galt1 Klf10 Zfp568 Cryl1 Spc24 Sdr42e1 Crem Dnajb9 Slc22a8 Zbtb35 Cstf2t
Mcrip2 Tasor2 Phgdh Hnf4a Alpl Sri Prpf38b Dap Psat1 Eif1a Ldhd Tmem248 Rexo2 Slc30a10 Lgsn LOC102554026 Akr7a3 Pold4 Acvr2a Bmpr2 Krt6c Aspg Rhbdf1 Irf2bp2 Nqo1
Slc25a25 Lratd2 Aldh1a1 Pawr Efna5 Alg2 Ca2 Eif2ak3 Retreg1 Aldh1l1 Eprs1 Cyfip2 Spin2b Ano7 Grem2 Nr1i3 Slc9a9 Adss1 Cyp1a1 Bcl3 Ybx3 Fubp1 Timm10b Il33 Lsp1
Reep6 Isg20 Rnf19a Aff4 Slco1a6
